# BRD-A25736793_everolimus_HEPG2_24_h_10_um

Organism: Homo sapiens
Source: Harmonizome dataset LINCS L1000 CMAP Signatures of Differentially Expressed Genes for Small Molecules
Set type: small molecule perturbation
Association: gene-small molecule associations by differential expression of gene following small molecule perturbation
Measurement: gene expression by L1000 assay

Increased expression (42):
1060P11.3, ABAT, ASPN, CAMK2N1, CHI3L1, DEPP1, EGR3, EMP1, ENO1, EPCAM, FGFR1, FHL1, FLI1, GATA2, GC, HLA-DPA1, HLA-DRA, HOOK2, ID4, IFI16, IFITM1, IGHM, IL7R, ISG15, JCHAIN,
LAMC1, LBP, LY96, MICAL2, MSRA, MX1, PCK1, POSTN, PTN, RCAN1, SERPINE1, SFRP4, SORBS1, SRSF6, THBS1, THBS2, TNC

Decreased expression (19):
CEACAM5 CEACAM6 CSTA EFNA1 GATM HMOX1 KLK11 MAL MB MSMB MSMO1 NFKBIA ODC1 PLAGL1 POLR2I QPCT SHB TFF3 TGFBI
